Organism: Rattus norvegicus
Source: Enrichr library DrugMatrix
Set type: genes differentially expressed in rat or human cells and tissues after a compound
Resource: https://ntp.niehs.nih.gov/drugmatrix/

Up-regulated or higher (309):
Pcbp4, LOC120102456, Ndufa3, Klk1b3, Rmdn3, Acaa2, Selenop, Me1, Pecr, Ephx1, Atp1b3, Fhl1, Pmpca, Cuta, Gnptg, Cyp4a8, Emc3, Churc1, Plpbp, Itpa, Aifm1, Trap1, Idh3g, Pnp, Gnb1,
Copz1, Folr1, Mpdu1, Tmbim6, Rnf128, Mgst1, Adora3, Epcam, Glul, Nipsnap1, Rbm8a, Dusp2, Bzw1, Sat2, Mrps5, Tacr1, Gldc, Cd302, Rangrf, Tnfsf12, Canx, Slc25a45, Cul3, Crat, Prodh2,
Copg1, Lrpap1, Prdx1, Slco1a1, Ubqln1, Mif, Uso1, G6pc1, Ndufs7, Anpep, Higd2a, Agxt2, Mat2b, Ppp2r1b, Selenbp1, Bdh2, Olfml1, Npm1, Rhoa, Zfyve21, Ppfia4, Khk, Bri3, Fuca1, Puf60,
Ehhadh, Dmgdh, Clp1, Gstm1, Gsta3, Tns1, Psmd4, Mtarc2, Cisd1, Btf3, Ces1e, Macrod1, Plekhb2, Calml4, Retsat, RGD1565889, Shmt2, LOC100125365, Txnip, Cldn7, Txn1, Shisa5, Cyb5a, Mgp, Crb3, Slc4a4,
Ldhb, Fbp1, Ivd, Timm17a, Pck1, Trnt1, Hpn, Dgkg, Magt1, G0s2, Ptcd3, Slc25a10, Igfbp3, Atp5mc2, Mgll, Eif3g, Hspb6, Cdip1, Kcna2, F3, Tmed2, Tmed10, Nme3, Prss8, Abhd14b,
Cyp2e1, Pcca, Ctsd, Cycs, Plau, Ypel3, Galm, Kmt5a, Dlat, Zfp354a, Cryz, Cisd3, Tmem50b, Rbpms, Mcrip2, Gstt3, Eps8, Suclg1, Jade1, Bmp4, Fmo3, Hao2, Wdfy1, Mrpl15, UGT1A6,
Lad1, Acadvl, Cltrn, Rrp7a, Cpq, Uqcrc2, Ces1c, Slc6a13, Cp, Pbld1, Hoga1, Isoc2b, Rps3a, Sdhd, Rad23b, Atp6v1a, Gabarap, Usp3, Nptxr, Dus1l, Slc22a18, Nit1, Abhd14a, Ugdh, Mfn1,
Rbp1, Adtrp, Popdc2, Cd63, Agpat1, Crtap, Chdh, Id3, Upb1, Apoe, Kiaa1191, Hacl1, Trappc1, Ghdc, Nedd4, Tcp1, RGD1561181, Slc6a18, Vps25, Hspe1, Tmlhe, Cyp2c11, Aldh3a2, Rnasek, Acaa1b,
Inmt, P4hb, Sod2, Jagn1, Anp32a, Pah, Nat8f3, RT1-Da, Ephx2, Ndufb8, Gstp1, Slc25a20, Man2c1, Slc13a2, Psenen, Cxcl12, Psmd3, Ctsh, Ddc, Echs1, Hadh, Ak3, Rnf181, Stradb, Slc22a5,
Gclc, Cd48, Slc27a2, Slc7a7, Herpud1, Cpt1a, Acadl, Acox1, Cox5a, Decr1, Pyroxd2, Klf9, Iah1, Atp6v1h, RGD1564906, Ftcd, Thnsl2, Hadhb, Haao, Palm2akap2, Immt, Sc5d, Hspa5, Eci3, Use1,
Pttg1ip, Bgn, Esd, Cnot8, Sgta, Gnmt, Ak4, Gstt1, Rdh16, Slc35b4, Fah, Dcxr, Gdi2, Nr1h4, Acsl3, Ostf1, Il33, Dalrd3, Chd1l, Ciapin1, Exosc4, Fn3k, Thada, Anp32e, Smagp,
Glyatl2, Sdhb, Stard10, Ccs, Sptbn1, Fcgrt, Dpp7, Slc17a5, Akr7a3, Csad, Egf, Atp5pb, Pgap6, Pgrmc1, Tst, Kmo, Pdk2, Napa, Glb1, Sert1, Fmo1, Ndufs2, Gclm, Scnm1, Gsta2,
Stmp1, Rbpms2, Opa1, Hspa8, Tmem205, Galnt11, Timm23, Tmem252

Down-regulated or lower (291):
Banf1, Nrep, Fth1, Gtf2b, Wbp1l, Tagln2, Ldha, Hk1, Tspan3, Hmgn1, Sult1a1, Zfp36l2, H1f0, Col4a1, Psph, Diaph1, Lyz2, Gpx3, Dnaaf9, Cryab, Ipmk, Snx2, Hspa4, Rpl23, Rpl6,
Aldh6a1, Bmal1, Acss2, Sfpq, Osgin1, Stmn1, Comt, Bsg, Snx6, Ppp2cb, Ptpn11, Odc1, Rps20, Tln1, Ppp1r18, Inhbe, Samm50, Hipk1, Abhd17c, Atp1b1, Wdr13, Tgoln2, Slc3a1, Eef2, Defb1,
Psmb10, Ppp1r1a, Dram2, Vdac2, Cavin3, Sostdc1, Ermp1, Slc16a1, Anxa5, Ubr7, Tpcn1, Lactb2, Ewsr1, Lamp1, Stat3, Gucy1b2, Prph, Tardbp, Chchd3, Sub1, Selenof, Nek7, Tbca, Hmga2, Swi5,
Trak1, Ybx3, Pacc1, Pcbp1, Casp2, Wsb2, Ezr, Zeb1, Strip1, Lrp2, Tm9sf2, Kif21a, Lamtor2, Ran, Slc66a2, Mrpl28, Sparc, Mpnd, Grpel1, Acta2, Ppfibp1, Cotl1, Cops2, Rbis, Tubb4b,
Tceal8, Spon1, Irf7, Gars1, Umod, Rab17, Calm2, Cpeb4, Ldhal1, Grn, Rab5if, Cdh1, S100a1, Rnaset2, Arf4, Phb2, Mrps23, Ranbp1, Ndrg1, Rps6, Slc45a3, Rtl8a, Rnf10, Sfrp2, Ndufv2,
Akr1b1, Proc, Ankrd13c, Trim28, Skap2, Mtmr10, Tyrobp, Slc22a1, Cdipt, PTHR1, Slc39a8, Park7, Zfand6, Vim, Psme1, Slc7a12, Pklr, Carhsp1, Atp5mc1, Cd74, Efr3a, Smad5, Psmb3, Mrpl41, Arl8b,
Akr1a1, Akap4, Etnk1, Slc25a4, Ccn2, Fam120a, Dnpep, Tmem183a, Calb1, Eln, Igfbp5, Vdac3, Map4k3, Mfn2, Psmb4, Cdc50a, Btbd1, Npc2, S100a4, Fahd2a, Atp5f1d, Psme2, Tceal9, Arl2bp, Mrpl53,
Glod5, Nme2, Src, Oplah, Plpp3, Plekha1, Plod2, Ctbp1, Srrm2, Cltc, Pgam1, Son, Lage3, Nlgn2, Snw1, C18h18orf32, Bkgd, S100a16, Atp5f1a, Sdcbp, Nr0b2, Cic, Tgm2, Eif3h, Aadat,
Ube2b, Snrpb, Tuba1b, Acy1, Pts, Sdf4, Dusp7, Rps11, Ndufb10, Lsm14a, Apcs, Slc25a30, Ybx1, Mrps33, Ap2m1, Ccni, Clta, Rpl12, LOC690109, Ubl3, Cmbl, Sypl1, Cela1, Raly, Uba2,
Tagln, Bckdhb, Rpl10, Tubb5, Pcolce, Mdh1, Col4a5, Flna, Tpm2, Tnc, Atp5f1c, Mgat4b, Ndufa10l1, Tmem14c, Rbm39, Hnrnpm, Atrnl1, Sult1c2a, Sptlc1, Faap24, LOC302085, Prc1, Cops9, Mogs, Cstb,
Pxmp4, Eif5, Ibsp, Ptprj, Cxcl16, Marchf6, Tsen34, Kank1, Espn, Tsc22d3, Uqcrh, Mrpl16, Mxd4, Rpl32, Mal2, Dhrs11, Emc10, Notch2, Sft2d2, Selenow, Cndp1, Cox7b, Ankrd10, Adam10, Aif1,
Spp1, Fbln5, Rack1, Cxxc5, Pdia3, Zfp36l1, Gspt1, Slc3a2, Rps19, Calm3, Akt1, Irf2bpl, Pkig, Nid2, Fxyd2, LOC103690178

Gene set: Salicylamide-1300 mg/kg in CMC-Rat-Kidney-1d
